Organism: Homo sapiens
Source: CM4AI KOLF21J CRISPRi Gene Perturbation Atlas, Harmonizome

Up-regulated genes (253):
ABCG8, ABI3BP, ACTL10, ADAM22, ADAMTSL5, ADGRL1, AKR1B15, ANKRD62, APBB1IP, APOBEC3G, ARPP21, ASCL2, ASCL5, ASF1A, ATP1B4, B4GALNT2, BRINP3, BRPF1, BTF3L4, BTG4, C10orf90, C16orf78, C20orf144, C3orf22, C7orf78,
CASQ1, CCDC38, CCNA1, CD19, CDC123, CDH17, CDHR5, CDK7, CEL, CEND1, CFAP141, CFAP206, CH25H, CHCHD10, CHST5, CKAP2, CLCA1, CLCN7, CLCNKA, CLEC14A, CLRN2, COPZ2, COX18, COX4I1, COX7A2,
CPED1, CPHXL2, CRIM1, CST4, CXorf58, CYGB, CYP3A43, DAND5, DAPL1, DBX2, DMRT1, DNAH8, DNAJC2, DOK2, DSC1, DSG1, DUOXA1, DVL1, DYNC1I2, EDAR, EFCC1, EIF2B5, FAM131C, FAM151A, FAM217B,
FAM221B, FBXO8, FCRLB, FGB, FIMP1, FOXC2, FOXN4, GABRA4, GADL1, GBA3, GBX1, GEMIN6, GIPC3, GLRX3, GOLGA8J, GPX5, GREM1, GRIN1, GRM3, HAUS8, HDGFL3, HIKESHI, HORMAD1, HSDL1, ICAM5,
IFITM10, IGF2BP3, IGF2R, IGFL2, IGSF9, IHO1, IL18R1, INTS3, ISL2, ITGB7, KANK2, KASH5, KCNJ1, KCNK4, KLRK1, LCN8, LCT, LEF1, LMO4, LNP1, LOC730098, LOXL4, LRP1B, LRRC56, LRRC63,
LSMEM1, LY86, LYPD5, LYRM2, MAB21L1, MAGEA12, MAGEB17, MAP6, MCMBP, METTL21A, MGARP, MLN, MOSPD1, MPI, MR1, MRPL16, MYH1, NME5, NOL4, NPIPB15, NPIPB8, NR5A1, NRROS, NT5DC4, NUBP1,
OAZ3, OLIG1, OPRK1, OPRM1, OR10AG1, OR10G3, OR13G1, OR52H1, OR56A1, OR5A1, OR5V1, P2RY11, PCDHA13, PCDHGB4, PF4V1, PKD2L1, PKP1, PLCB2, PLCXD3, PLD3, PODN, POLK, POPDC2, PRB2, PRDM12,
PRG2, PRICKLE4, PRPH, PSCA, RALBP1, RBP1, RGS22, RNF130, RNF157, RPL22, RPL38, RPL9, RPS12, RPS16, RPS19, RPS20, RTCB, RXFP2, SCOC, SCPPPQ1, SEMA3C, SERTM2, SFRP4, SH2D6, SIDT1,
SIGLEC1, SIRAL2, SLAMF1, SLC16A11, SLC25A42, SLC25A45, SLC2A12, SLC5A8, SLCO1B1, SLCO1B3, SPAG16, SPATA46, SPINK1, SPMAP1, SPNS1, SRP14, STAP1, STEAP4, STMN4, SUPT7L, SYNE1, TBX20, TCAP, TDRD1, TDRD10,
TDRD9, TFCP2L1, TLDC2, TMC3, TMEM212, TMEM236, TMIGD2, TMPPE, TMPRSS12, TNIP3, TOR4A, TPPP, TPRX1, TREH, TRIM8, TTBK1, TTC9B, USP26, USP53, VAX2, WNK4, WRNIP1, ZBTB5, ZFP69B, ZMAT3,
ZNF45, ZNF679, ZNF85

Silenced gene: EBF1
